Gene set: LJP006 LNCAP 3H-QL-XII-47-1.11
Species: Homo sapiens
Database: Enrichr library LINCS L1000 Chem Pert
Set type: genes differentially expressed after treatment with a drug or compound
Resource: https://clue.io/

Up-regulated or higher (51):
ADM, ANXA1, ARAP2, ARID5B, ATF3, BAMBI, CCN1, CCND2, CLDN3, CLU, FGFR3, FOSB, FOXJ3, GADD45A, GADD45B, GATA2, HES1, ID2, ID3, IGHM, JUN, KANK1, KLF2, KLF4, KLF6,
KLHL21, KRT23, KRT7, LIMA1, MAFF, MIR22HG, MT1E, MT1F, MT1G, MT1H, MT1HL1, MT1X, MT2A, NFIB, PLA2G2A, RHOB, SASH1, SCGB1D2, SLC30A1, SMAD7, SOX4, SOX9, STK38L, TFF3, TGIF1,
TIPARP

Down-regulated or lower (32):
HERPUD1, NID2, EIF5A, HACD1, YME1L1, GNAI1, ABCG1, DDIT4, DCN, CHI3L2, GNG11, G0S2, HPGD, MAP4K4, PTP4A2, AKR7A2, KRT19, CD36, BCHE, LUM, USP7, PPP1R3C, SCUBE2, AKR1C3, FST,
DPYSL2, ASPN, PSPH, STC2, CCL20, CX3CR1, CXCL5
